A549 LINIFANIB 10UM 24H
Homo sapiens, Enrichr library Sciplex Drug Perturbation Signatures 2025

Set type: genes differentially expressed after treatment with a drug or compound
Resource: https://jaspar.elixir.no/

Up-regulated or higher (500):
LATS2, S100A6, SLC12A2, PON3, SGMS1, ZNF75A, ACTR2, MCU, VASP, AUP1, ESCO1, SUPT3H, SOS1, DOCK9, CDC50A, ZC3H3, RBM41, OSMR, PAPPA, HEXA, SLC35F3, CUL4B, HSP90AB1, MPRIP, ALG3,
ANKRD28, ZMAT4, MOB1A, SPTBN1, TRIM28, TOB1, DYNC2H1, DNAJC2, MRPL41, MAGT1, DNM2, HELB, PLCE1, CHML, S100A11, SMURF2, PTDSS1, PSMD1, SLC45A4, TUSC3, UBA1, TGFB1, CENPE, SLC19A1, CLINT1,
PAPSS2, MKNK2, LOC112694756, TP63, PSMD5, TM9SF2, CAPZA1, GRB2, PSME4, SCARB2, KDELR1, CLASP1, HNRNPAB, ADAM10, ANK2, FBL, TPR, MYO5A, PDIA3, GMCL1, COPB1, ERP44, ZNF326, S100A10, TPM3,
TM4SF1, MRPL14, DNAJC10, TANC1, UBTF, IBTK, ZNF37A, PDIA6, INPP4B, PTPRJ, SRP14, TAMM41, KHDRBS1, AFTPH, PYGB, KTN1, GLI2, PRKAR2A, PDE8B, PUF60, RTN3, DST, SLC27A2, DEK, AHCYL1,
STOM, EDF1, TAX1BP1, LAPTM4B, IGFBP3, CENPF, ACTN4, EGFR, PGRMC2, PPM1G, KRT18, MSRB3, TMBIM6, DHDDS, THSD7A, CCDC88A, THSD4, SSR2, HSPD1, ATP2B1, FAM13A, LPCAT3, RARS1, CPEB4, TAGLN2,
CYP20A1, CCNI, MGAM, CAMTA1, TIMM17A, URI1, TRIP12, AKR1C2, PCYOX1, NCAPD2, HSF1, SLCO3A1, FGFR1, CCDC80, CLDN2, MAP1B, GLRX3, TRAM1, EIF4G1, NANS, LDAH, RPLP1, MAPK6, YIPF5, CEP83,
TBL1XR1, PDE4B, SYNE2, S100A3, RABGAP1, ANAPC5, RPS6KA6, MAP7, PARD3, ADRM1, DENND5B, AFAP1L2, KIF5B, GALNT1, RPL12, UBB, SET, SSRP1, RPL27A, NAA50, SART3, PRPF40A, PDS5B, CERS6, VDAC1,
CDC42BPA, GPS2, EPS8, ITFG1, ITGB1, PARD6B, SETBP1, COL27A1, OSBPL3, DHCR24, PSMD11, RNASEK, GFM2, MCM10, SEZ6L2, NRP2, EEIG1, BMP6, AFAP1, NRCAM, COL5A2, XPO1, KIF4A, CCDC47, HECTD4,
EEA1, RPS21, CATSPERB, CCND3, CLTC, HNRNPK, PRELID2, SNAPC1, CALM1, MYOF, ACSS2, PFDN5, IARS2, TNS4, NAP1L1, TUBB, RFX7, ARPC2, ASCC1, AK1, GOLT1A, GTF3C1, TBC1D5, HDAC2, CAAP1,
KPNB1, NCKAP1, PNKD, USP9X, EXOC6B, BMERB1, SLC25A5, RRBP1, CAMKMT, ICA1L, SRP72, HEXIM1, RAB11FIP1, MCM4, ARFGEF1, SLIT3, PSEN1, SERINC1, FMN1, GNPTAB, KRT10, ZNF106, CNOT4, ZNF217, PHGDH,
SLK, PERP, DNM3, VCL, PRKCA, SF3A3, CCT2, ERC2, RBL1, TDRD3, EFR3A, PCCA, LY6E, RTN4RL2, PTMA, UPK1B, CALM2, ITGA6, AAK1, NHSL1, RPL30, FLNB, GABRB3, CLSTN1, GDE1,
DDX24, ETV4, FRMD8, STIL, AQP3, NCOR1, EIF4G2, RPL18, CDC42BPB, RBCK1, ANAPC16, POTEF, TMTC3, ARHGAP11B, ATP11C, EIF3I, SH3KBP1, RNF111, TASP1, TMED3, ATP2C1, DNAJC1, TBC1D4, SMYD3, EIF3H,
RNFT2, SGCD, NPM1, NFIA, ATG14, PRDX5, JAG1, PRKDC, ABCC5, PLXNA2, UACA, PFN1, RPS27L, COX8A, HACD2, STAG2, ZCCHC7, CLPTM1, SLC2A13, PRSS23, SNX13, RUFY2, PLCXD3, MKI67, NEBL,
YWHAB, MICU1, RPS3, TMPO, LRPAP1, LGALS12, PARN, RUNDC1, LPP, LPGAT1, KRT8, WIPF2, PPP3CA, PTPRM, LUZP1, CALR, METTL8, PCSK5, DEGS1, MAP4K4, TMTC2, INTS2, ASIC1, SLC35D4, AP2A2,
GCNT3, NPAT, FLNA, GOLIM4, PMEPA1, RPS7, DNMT3B, WNK1, PHB1, IGSF11, RPS18, ALDH1A1, DIAPH1, NF1, FCHSD2, PLD5, GPRIN3, KIRREL3, GAPDH, HDGF, CBFA2T2, TPX2, SCD, DCBLD2, SDF4,
UNC45A, KIF20B, JPT1, TNFAIP8, CREBBP, SRP54, HACD3, RORA, GPATCH2, RPS2, TMEM131, GRAMD1B, MACF1, PIK3R4, LRRC28, SMC6, PABPC1, PTMS, IPO8, PCNX4, DHCR7, AMIGO2, TBK1, B4GALT5, EIF3B,
GLG1, RPL11, CDH4, UBC, ITM2B, SLC38A1, IGFBP4, PHIP, CEACAM6, GRB10, FBN2, SLC39A10, PTPN11, ANKRD30A, TMEM41A, SNRPB, ADD3, DNM1L, NMT1, COA1, PTPRF, SCAMP1, EIF5B, CPSF1, CADPS2,
ACTN1, ANP32A, PDPR, WDPCP, ZMYND8, KRT4, VPS72, NVL, CAVIN1, PCDH9, BRIP1, MFF, VOPP1, TOP2A, COX4I1, TIAM2, PHB2, RPTOR, TMEM123, BAZ1B, ASAP1, KNL1, PPHLN1, MAML2, CEP290,
RBM25, CST1, SOX13, CXXC1, CTSD, RPS4Y1, LAMP2, ARHGAP18, AKAP10, PRR11, RTF2, ANO6, USP53, OSBPL8, SMAD6, SERINC5, PLCD3, BRD2, CKAP4, SIDT1, PRRC2C, MGAT5, AHCTF1, CALU, RFX3,
XPR1, MAD1L1, ACSL3, TMSB10, SAE1, ITGB4, STS, ZFAND5, TMED10, LDHA, HSPA4, CAMSAP2, DYNC2I1, TXN2, CMBL, PAQR5, FUS, MTR, ITGA2, PSMC4, ATG10, HSP90B1, CTNNA3, KIF3A, ATAD2B

Down-regulated or lower (500):
ABCC1, ABCC2, ABCC3, ABL2, ABR, ABTB3, ACACA, ACAD10, ACLY, ADAM17, ADCY8, ADGRA3, AGO2, AGR2, AHNAK2, AIG1, AKR1B10, ALDH3A1, ALDH3B1, ALG8, AMBRA1, ANKIB1, ANKRD27, ANXA2, AP3B1,
APP, APTX, ARFGAP3, ARFGEF3, ARHGAP21, ARHGAP5, ARHGEF28, ARID1B, ARID2, ASH1L, ASPM, ASTN2, ATAD2, ATP1B1, ATP6V0A1, ATRX, ATXN2, ATXN7L1, AVL9, B4GALT1, BAZ2B, BBX, BCAS3, BCL2L1, BCL2L13,
BICC1, BICD1, BIRC6, BLVRB, BMPR1B, BRAF, BRCA1, CA12, CACNA2D1, CADM2, CAMK2D, CBX5, CCAR1, CD109, CD99L2, CDC42SE2, CDR2, CENPV, CEP112, CEP95, CHD1L, CISD3, CLIP1, CLIP2, CLNS1A,
CLU, CMIP, CNOT6, CNTN1, CNTNAP3, COBL, COL4A5, CP, CPLX2, CPPED1, CPT1A, CRK, CRTC3, CTNNA1, CUEDC1, CUX1, CYB5B, CYP24A1, CYRIB, DARS1, DHRS3, DHX8, DIS3L2, DLG5, DNAJB14,
DNAJC11, DNAJC22, DNAJC7, DNM1, DOCK1, DOCK10, DOCK5, DSTN, DUSP16, DUSP4, EEF1D, EFNA5, EHBP1, EIF4A1, EIF4B, ELF2, EML2, EPC1, EPHX1, EPN2, ERGIC3, ERRFI1, EVA1C, EXOC4, EXOC6,
EXT1, EYA3, EZR, FAM107B, FAM177A1, FAM20B, FBXL18, FBXL20, FBXW4, FGD6, FHIT, FMNL2, FN1, FNDC3B, FOSL1, FOXP1, FTH1, FTL, GABPB2, GATAD2B, GCLC, GCLM, GEN1, GLIS3, GLYR1,
GMPS, GNAQ, GOLM2, GORASP2, GOSR1, GPATCH8, GPC6, GPX2, GRAMD1A, GSK3B, GTF2I, GTF2IRD1, GTF3C2, GULP1, HECW1, HELZ, HERC1, HGD, HIBADH, HKDC1, HLCS, HMGCS1, HSPA9, IDE, IFT81,
IGF2BP2, IGF2BP3, IMMP2L, INVS, IPO9, IRS2, ITFG2, JMJD1C, KAT6A, KAT6B, KATNIP, KDM3B, KIAA0319L, KIF16B, KLHL22, KRCC1, KRT7, LAMB1, LATS1, LCLAT1, LCOR, LGR4, LITAF, LMBR1, LNX1,
LSM14A, LTAP1, LUC7L, MAP3K14, MAP3K2, MAP4, MAP4K3, MAST2, MAU2, MAVS, MB21D2, MBTD1, MECP2, MED29, MEGF9, MFHAS1, MGST1, MIA2, MLEC, MLLT10, MLPH, MPG, MPP3, MRPL13, MTUS1,
MUC5AC, MUC5B, MUSK, MVP, MYADM, MYO10, MYO1E, MZF1, NBAS, NBEA, NCOA1, NCOA2, NCOA3, NCOA7, NDUFAF6, NEB, NEDD4, NEDD4L, NEK9, NFAT5, NFATC2IP, NFE2L2, NFX1, NIBAN2, NINL,
NLK, NPC1, NPEPPS, NQO1, NQO2, NR1D2, NR3C1, NRDC, NRG1, NRP1, NSD2, NSMCE2, NSRP1, NT5C2, NTN4, NUDC, NUP107, OLA1, OPHN1, P4HB, PACS1, PACSIN2, PAFAH1B1, PALLD, PALS1,
PAN3, PARP4, PATJ, PCDHB16, PCED1B, PCGF6, PDE10A, PDE4D, PDE7B, PDE8A, PHC3, PHF21A, PHKB, PHLPP1, PHLPP2, PI4KA, PICALM, PILRA, PILRB, PKM, PLA2G4A, PLD3, PLEC, PLEKHA6, PLOD2,
PLPP1, PM20D1, PNPT1, PON2, POU2F1, PPCDC, PPP1R12B, PPP1R9A, PPP2R2C, PPP2R5E, PPP4R1, PPP4R3A, PRICKLE2, PRKCSH, PRKD3, PROCR, PRPF6, PRR14L, PSD3, PTBP3, PTGES2, PTGR1, PTGS2, PTK2, PTPN12,
PTPN4, PUM2, QRICH1, R3HDM1, R3HDM2, RAB10, RAB1A, RAB6A, RAB7A, RABGAP1L, RAD51B, RAI14, RANGAP1, RAPGEF1, RBFOX3, RBM20, RBM33, RBM39, RBMX, RBPMS, RC3H1, RHOBTB1, RHPN2, RLF, RNF19A,
RNF213, RNF215, RNF38, RNF43, ROBO1, RPL23A, RPL28, RPL3, RPL8, RPL9, RPLP0, RPS20, RPS8, RSRC1, RUSC2, SAMD4B, SBF2, SCMH1, SEC31A, SEMA3A, SEMA3C, SEPTIN6, SEPTIN7, SEPTIN9, SESTD1,
SETD2, SFXN5, SHANK2, SHLD1, SHLD2, SINHCAF, SLC22A3, SLC23A1, SLC25A43, SLC35B4, SLC38A10, SLC41A2, SLC4A7, SLC7A11, SLC7A5, SMG6, SMIM44, SMURF1, SND1, SNX29, SP3, SPAG9, SPATS2L, SPECC1, SPG11,
SPIDR, SPIRE1, SPPL2A, SPRED2, SQSTM1, SREK1, SRPK2, SRRM1, SRRM2, ST8SIA4, STAT6, STK24, STX8, SUCLG2, SYNRG, SYT17, TAF15, TAF3, TALDO1, TAOK1, TBC1D8, TBL1X, TCF12, TGOLN2, THADA,
THRAP3, THRB, TLK2, TM4SF20, TMEM178B, TMEM230, TMEM245, TNPO1, TNRC18, TNRC6A, TNRC6B, TNS3, TOM1L1, TOM1L2, TP53I3, TPD52, TPM4, TRA2A, TRAPPC12, TRAPPC9, TRIM33, TRIM56, TRMT2B, TSC22D1, TTC17,
TTC28, TTC7A, TUBA1C, TUBD1, TULP3, TXNRD1, U2SURP, UBA52, UBE2E2, UBE3C, UBL4A, UBR3, UGDH, UHRF2, UNC93B1, USO1, USP25, USP3, USP34, USP37, USP48, UXS1, VCAN, VEZT, VGLL4,
VMP1, VPS53, VPS54, VTI1A, WDR20, WDR35, WDR45B, WIPF1, WWOX, WWP2, WWTR1, XRN1, YWHAG, ZBTB20, ZC3H4, ZFAND3, ZMYM2, ZMYM4, ZNF146, ZNF277, ZNF280D, ZNF3, ZNF609, ZNRF3, ZSWIM6
